Acetyltransferase Site P300 Cbp GSE124643 2
Homo sapiens, Enrichr library RNAseq Automatic GEO Signatures Human

Study: GSE124643
Set type: genes differentially expressed between conditions of a GEO RNA-seq study

Up-regulated or higher (250):
ALCAM CBLN2 LPAR6 SNX16 CYP2C9 ARB2A ZNF510 SMC5 PPP1R14BP3 F2R EEA1 MMP16 SMIM30 ANKRD12 DNHD1 FHIP1A PCMTD1 BORCS7-ASMT RNASE4 DYNC2LI1 DPYSL2 NEU4 ITGB1P1 H3P6 CWF19L2
UBTD2 LRRTM4 EPB41L2 SELL TANK MAPRE2 NBN RNF103-CHMP3 CWC22 RP11-974F13.5 TRIQK OTUD7A STX7 LARP7 OBSCN PCLO CNTRL LSS RCBTB2 AP3B1 ZNG1C PNPLA8 FRG1CP VPS13C TSPY8
TRMT1L SKIC3 TMEM106B MEF2B FBLN2 IFT80 STAM2 AGL TYW1B H2BC19P USP15 SLC12A2 PLXNA3 SPTLC3 ZBTB18 ZNF708 RP1-130H16.18 COX6A1P2 CEP70 ZDHHC17 ACSL4 PHF3 RGL4 ZNF765 PNMA2
TDRD7 TOPORS DYNC2I1 HEXIM1 MEX3B PIK3CA XRCC4 GNRHR2P1 HMG20A ZNF680 PLA2G4B MAB21L3 KLHL24 CATSPERQ HSPA4L ZFP2 SEPTIN7 ANKRD50 MED12L AC243587.1 ZNF518A IDUA RBM41 DIO3 CCDC82
VPS8 ZNF292 STARD4 ZDHHC13 TMEM191B ZNF468 PSMC1P1 SPTBN1 BCKDHB ZNF204P ANKRD26 COG6 MTND4P20 METTL14 SCML1 HMGN2P3 PM20D2 ANKRD20A17P KIDINS220 NIN FASTKD1 CTAGE8 ZSWIM6 ANGPT2 ZMAT1
MICU2 RLN2 RP1-4G17.5 PEDS1-UBE2V1 HMGN2P5 CEP290 CCSER2 ERCC6 ENPP4 SLK EEIG2 PPARA RBM14-RBM4 ETNPPL RCAN2 ODF2L KLF5 INSIG1 BAIAP3 UGGT2 CEBPZ SSPOP ASPH RP11-98J23.2 C4orf33
APC GUCY1A2 FSD1 H2AC18 MAN2A1 RP11-124L9.6 CREBRF HMGN3 ZNF37BP KBTBD11-OT1 AKAP9 ZNF658B BAZ2B SNX2 FGD6 ASPM RP11-1415C14.3 MAP9 GSN PRAME RESF1 AC009950.1 NUDT12 DNAJB4 SNX10
VWA5A PER3 DPY19L1 WDR19 UACA AC006486.9 MAP2K6 ATP11C ZNF180 SWT1 IFI27L2 BDH2 GABBR1 ADAMTS13 MICU3 NUDT11 FER CCDC186 FSTL3 OPTN HERC2P3 CUL5 HHAT NPIPB3 NIPBL
LRRCC1 IFT88 DNAI7 MPDZ TRIP11 STK26 RIMS3 SHC2 RNF128 PGM5P2 XXBAC-BPG246D15.9 TP53TG3 PPIP5K2 ARHGAP12 TTLL3 ZNF721 CENPE CERK SEMA6A TMEFF2 WRN OGDHL AC026348.1 EPHA7 CRYZ
DZIP3 SMC6 PDP1 CHML GOLGA4 ZNF480 BTBD8 RB1CC1 ADD3 RAD50 NAP1L3 KBTBD3 SECISBP2L GNAI2 RP11-468E2.1 CDC5L ZNF117 MAP2 PGAP1 SESN3 ENPP5 NR3C2 ETAA1 ADGRA3 SACS

Down-regulated or lower (250):
SLC6A9, RPS21, CHRNA2, S100P, COX7A2L, SLC16A1, TSPAN1, COLEC12, ACP3, AC004381.6, TYRO3, RASSF1, MALL, ORC1, CDK2, HGD, AADAT, ADRB2, JTB, RPS29, C19orf48P, FKBPL, PRDX4, ALDH1A3, CTD-2545G14.7,
KLK2, PSMC3IP, PHLDA2, SPDEF, CNN2, CTD-2369P2.12, AZGP1P1, RIPOR2, CTH, GINS2, AC012314.3, GINS1, FLRT1, ZG16B, TRIM16, NXT1, SKA1, BIRC5, KRT80, EZH2, MNX1, BCL11B, RRM2, TAP2, TOP3A,
TMPRSS2, NME1, AIDA, NIBAN1, LRTOMT, MT1F, KLF4, RFC5, MOV10L1, AC004057.1, DUSP1, XBP1, EPN3, CDCA5, NBPF1, GCNT2, MYBL2, ATP10A, CABLES1, AC012314.2, KLHDC7B, TMCC3, GOT2P3, CDC25A, AL021546.6,
ECI1, E2F2, FANCI, ZNF969P, STYXL2, MPV17L, THSD4, CRYBG1, TGM1, PTPDC1, FIBIN, HDGF, PASK, SMIM11, AC002310.11, TIMM10, TMEM265, CHURC1-FNTB, RP11-371A22.1, IER5L, RBM24, CDC6, GALNT7, IL6R, ST6GALNAC1,
DCLRE1B, ELF3, KIF2C, SLC31A1, CENPM, UBE2F-SCLY, AC240274.1, GGT1, PRSS1, POLA2, PLA2G5, CKLF, RP11-61N20.3, XPO5, CMKLR2, HOMER2, LRRC24, JUNB, GAGE12F, GPR158, CENPN, GTPBP2, ARHGEF2, COPS9, IRF2BP2,
TRAF3IP2, C21orf58, CDC45, GBP2, KCNN2, GLYATL1, TRAIP, MOCOS, CDT1, AC012314.6, CKS1B, RP11-603J24.9, UQCC2, APOBEC3B, DTYMK, ABCA4, NBR2, ADA2, CREB3L4, SLC22A3, SSTR5, MCM10, TNFSF15, MEAF6, TACC1,
CDC25C, GAL, ABCC4, LAT2, TNFAIP2, SMCO4, GTF3C6, RFFL, WARS1, SEC61B, GATA2, ISG20, LRRC26, TRIB3, H2BC11, CDCA4, TSC22D3, MYDGF, FMC1, DHRS3, MTND1P23, PRR15L, PLA2G4F, SERPINA3, PLEKHO1,
RAD51, GAGE12G, AURKB, ARHGAP9, SMAGP, LTF, LCP1, AP000304.12, TM4SF1, CEBPB, FAM43A, RFC3, ATP2C2, CAPN13, AC012314.5, ERRFI1, IL36RN, AC012314.4, GDF15, RAD54L, NUP93, ADRA2A, CDCA8, SLC20A1, MAP3K14,
SHROOM3, CALML4, KCNMA1, STPG1, CLEC7A, ANK1, PKMYT1, ZIC2, ERN1, CDC42EP1, TRPV6, HOXB9, EMG1, SPCS2, APLN, AGT, TGM3, BTN3A3, OAZ3, MICALL1, MESP1, FANCD2, GCNT3, CAP2, FGF21,
IGHVII-30-43, PLA2G2A, RAB32, SLC7A5, PRELID1P1, MCM7, SLC1A4, SV2C, AC241377.1, TRIM29, RNF144B, HMOX1, C9orf152, SPC24, TCF19, IRF1, CEBPD, SERINC4, AC012314.1, ARHGDIG, MGLL, RFC2, KLK3, HJURP, CAMK2N1
